Organism: Homo sapiens
Source: Enrichr library LINCS L1000 Chem Pert
Set type: genes differentially expressed after treatment with a drug or compound
Resource: https://clue.io/

Up-regulated or higher (138):
- GAPDH (glyceraldehyde-3-phosphate dehydrogenase)
- CLDN7 (claudin 7)
- NTRK2 (neurotrophic receptor tyrosine kinase 2)
- HSD17B11 (hydroxysteroid 17-beta dehydrogenase 11)
- UBE2C (ubiquitin conjugating enzyme E2 C)
- CTF1 (cardiotrophin 1)
- GRN (granulin precursor)
- ANAPC13 (anaphase promoting complex subunit 13)
- DCAF11 (DDB1 and CUL4 associated factor 11)
- ABCA4 (ATP binding cassette subfamily A member 4)
- CD81 (CD81 molecule)
- PHGDH (phosphoglycerate dehydrogenase)
- DSP (desmoplakin)
- TANK (TRAF family member associated NFKB activator)
- EMC7 (ER membrane protein complex subunit 7)
- NREP (neuronal regeneration related protein)
- CCR9 (C-C motif chemokine receptor 9)
- GUCY1B2 (guanylate cyclase 1 soluble subunit beta 2 (pseudogene))
- GUCY1B1 (guanylate cyclase 1 soluble subunit beta 1)
- PKLR (pyruvate kinase L/R)
- ARHGAP19 (Rho GTPase activating protein 19)
- NKAPD1 (NKAP domain containing 1)
- CCL25 (C-C motif chemokine ligand 25)
- POU5F1P4 (POU class 5 homeobox 1 pseudogene 4)
- FBXO24 (F-box protein 24)
- PAX4 (paired box 4)
- PRG4 (proteoglycan 4)
- AMPD3 (adenosine monophosphate deaminase 3)
- DCTN5 (dynactin subunit 5)
- C5 (complement C5)
- EHD1 (EH domain containing 1)
- ATAD2 (ATPase family AAA domain containing 2)
- DNMT1 (DNA methyltransferase 1)
- SFI1 (SFI1 centrin binding protein)
- GTF2H3 (general transcription factor IIH subunit 3)
- GAS7 (growth arrest specific 7)
- PPP2R5C (protein phosphatase 2 regulatory subunit B'gamma)
- ADCYAP1 (adenylate cyclase activating polypeptide 1)
- CSF3R (colony stimulating factor 3 receptor)
- RHOV (ras homolog family member V)
- SYNE2 (spectrin repeat containing nuclear envelope protein 2)
- EPB41L3 (erythrocyte membrane protein band 4.1 like 3)
- HSPH1 (heat shock protein family H (Hsp110) member 1)
- ZNF83 (zinc finger protein 83)
- ARHGEF3 (Rho guanine nucleotide exchange factor 3)
- TCP11L1 (t-complex 11 like 1)
- AP2S1 (adaptor related protein complex 2 subunit sigma 1)
- HSP90B1 (heat shock protein 90 beta family member 1)
- UGT8 (UDP glycosyltransferase 8)
- IL16 (interleukin 16)
- FLJ42627 (uncharacterized LOC645644)
- AGO2 (argonaute RISC catalytic component 2)
- GJB5 (gap junction protein beta 5)
- LILRB3 (leukocyte immunoglobulin like receptor B3)
- CRY2 (cryptochrome circadian regulator 2)
- PRDM5 (PR/SET domain 5)
- IGHM (immunoglobulin heavy constant mu)
- CEP104 (centrosomal protein 104)
- CASC3 (CASC3 exon junction complex subunit)
- POLD4 (DNA polymerase delta 4, accessory subunit)
- HNF4G (hepatocyte nuclear factor 4 gamma)
- DICER1 (dicer 1, ribonuclease III)
- EIF3A (eukaryotic translation initiation factor 3 subunit A)
- ARHGAP22 (Rho GTPase activating protein 22)
- TRIM13 (tripartite motif containing 13)
- PTMA (prothymosin alpha)
- STEAP1B (STEAP family member 1B)
- HEMK1 (HemK methyltransferase 1, mitochondrial release factors N(5)-glutamine)
- BCKDK (branched chain keto acid dehydrogenase kinase)
- CLEC16A (C-type lectin domain containing 16A)
- CLIP1 (CAP-Gly domain containing linker protein 1)
- AKAP8L (A-kinase anchoring protein 8 like)
- TCF3 (transcription factor 3)
- PPP2R5B (protein phosphatase 2 regulatory subunit B'beta)
- CALM3 (calmodulin 3)
- EFCAB11 (EF-hand calcium binding domain 11)
- LAP3 (leucine aminopeptidase 3)
- SFRP1 (secreted frizzled related protein 1)
- MELK (maternal embryonic leucine zipper kinase)
- APOE (apolipoprotein E)
- CFH (complement factor H)
- FSCN1 (fascin actin-bundling protein 1)
- CDC42EP1 (CDC42 effector protein 1)
- GTPBP1 (GTP binding protein 1)
- PTK2B (protein tyrosine kinase 2 beta)
- NPTN (neuroplastin)
- AQP1 (aquaporin 1 (Colton blood group))
- CACNA1G (calcium voltage-gated channel subunit alpha1 G)
- FLNA (filamin A)
- FBXL12 (F-box and leucine rich repeat protein 12)
- ZNF91 (zinc finger protein 91)
- NRF1 (nuclear respiratory factor 1)
- COPZ2 (coat protein complex I subunit zeta 2)
- PLCE1 (phospholipase C epsilon 1)
- BBX (BBX high mobility group box domain containing)
- AAK1 (AP2 associated kinase 1)
- CAPRIN1 (cell cycle associated protein 1)
- LIG3 (DNA ligase 3)
- TBC1D1 (TBC1 domain family member 1)
- ELK4 (ETS transcription factor ELK4)
- ATP6V0E1 (ATPase H+ transporting V0 subunit e1)
- GLRA3 (glycine receptor alpha 3)
- TLCD3A (TLC domain containing 3A)
- ZNF821 (zinc finger protein 821)
- IFT122 (intraflagellar transport 122)
- CORO1A (coronin 1A)
- PARD3 (par-3 family cell polarity regulator)
- CASKIN2 (CASK interacting protein 2)
- KHDRBS1 (KH RNA binding domain containing, signal transduction associated 1)
- ANK1 (ankyrin 1)
- ATP6V0A1 (ATPase H+ transporting V0 subunit a1)
- APAF1 (apoptotic peptidase activating factor 1)
- GTF2H2B (general transcription factor IIH subunit 2B (pseudogene))
- CPD (carboxypeptidase D)
- AASS (aminoadipate-semialdehyde synthase)
- PDGFA (platelet derived growth factor subunit A)
- BSPRY (B-box and SPRY domain containing)
- RNGTT (RNA guanylyltransferase and 5'-phosphatase)
- CEP76 (centrosomal protein 76)
- ZNF586 (zinc finger protein 586)
- HAUS5 (HAUS augmin like complex subunit 5)
- STIMATE (STIM activating enhancer)
- CACNG5 (calcium voltage-gated channel auxiliary subunit gamma 5)
- ATP1A1 (ATPase Na+/K+ transporting subunit alpha 1)
- LOC145678
- GPR107 (G protein-coupled receptor 107)
- COL1A1 (collagen type I alpha 1 chain)
- ADH5 (alcohol dehydrogenase 5 (class III), chi polypeptide)
- HLF (HLF transcription factor, PAR bZIP family member)
- PPP3R1 (protein phosphatase 3 regulatory subunit B, alpha)
- KIR2DS5 (killer cell immunoglobulin like receptor, two Ig domains and short cytoplasmic tail 5)
- EP300 (EP300 lysine acetyltransferase)
- MRM1 (mitochondrial rRNA methyltransferase 1)
- HIGD1B (HIG1 hypoxia inducible domain family member 1B)
- DERA (deoxyribose-phosphate aldolase)
- ITGA4 (integrin subunit alpha 4)
- HIGD2A (HIG1 hypoxia inducible domain family member 2A)
- BIRC2 (baculoviral IAP repeat containing 2)

Down-regulated or lower (101):
ABCE1, ABCG1, ACTB, ACTR5, ADD3, AGBL2, AICDA, API5, ARHGAP25, ASAH1, ASB1, ATG3, ATP11A, ATP12A, ATP2B1, ATP6V0C, ATP6V1D, ATP9A, BABAM2, BCAT1, BCL7A, BLMH, BNIP3L, BUB1, BZW1,
C10orf95, CACNB1, CALM1, CAPRIN2, CCDC59, CCL18, CCL5, CCN2, CCNC, CD46, CD84, CD8B, CDC42BPA, CEBPB, CETN2, CHD7, CHL1, CISD1, CNOT4, COPB2, CPNE6, CRYZ, CTAG2, CUL3, DAAM2,
DAGLA, DCAF16, DDX3X, DEK, DHX29, DICER1, DUSP4, EHBP1, EHMT1, ESS2, EYA2, FBXO5, FKBP8, FMO2, FUT6, FZD7, GALNT1, GINS1, GOLGA7, HLA-DMA, HNRNPH2, HNRNPL, IFNAR1, IL6ST, INPP1,
JMJD6, KCTD5, KHDC4, LPGAT1, MAPKAPK2, NOP14-AS1, NUP188, NUS1P3, OR10J1, OXA1L, PIK3R4, POP4, PRCP, PRKACA, PUM2, RALA, RECK, SCARB1, SIRAL2, SKIC2, STAT5B, TP53BP1, TRAM2, TWF2, TXNL4B,
ZNF274

Gene list: CPC012 HA1E 6H-k784-3131-10.0
